Experiment: AIRE KO MOUSE GSE2515 CREEDSID GENE 60 DOWN
Species: Mus musculus (genes given as human orthologs)
Database: ChEA3 benchmark signatures
Content: genes that go down after a single transcription factor is knocked out, knocked down or overexpressed (GEO study)

Genes (239):
RPS15, ANP32E, SRRT, CCT6A, SET, EEF1B2, ERO1A, NDUFS3, PABPC1, CCT5, RPS21, NDUFB10, RPS10, SDHB, RPS4X, DRG1, COPS9, BANF1, ARL6IP1, RPL22L1, RPS26, LY6D, RPLP1, CNBP, NDUFA13,
EEF1A1, RCC1, PRDX1, CLPTM1, EEF1G, RPL6, EIF3E, RPL23, NDUFA3, UQCRH, RPL36A, RPS13, RPS3, DDX39B, RBBP7, UBE2S, UQCRC2, RPS5, RAMP1, DNMT1, BIRC5, RPL9, UBE2C, TOP1, EIF4H,
COX6C, GSTP1, CDCA7, EIF3D, TOMM6, EIF3B, MRFAP1, UBC, HDAC1, MTARC2, RPS20, ACTG1, RPL27A, COX6B1, DEK, PCNA, MCM6, RBX1, HNRNPM, BUD31, GPX1, ZRANB2, RPLP2, RPL15, UQCRB,
H2AZ2, EIF3K, RRM2, ANP32B, RPL10A, CCT2, CLIC1, SNRPD2, RPS24, RPS23, SEC61B, RPS2, TMBIM6, RPL37A, RPL4, CCT7, LDHA, RPL8, ATP5MC3, RPLP0, HINT1, EIF4A3, MTA2, RPL7A, SNU13,
RACK1, RPL35, HSPE1, RAN, HSP90AB1, TCP1, TOP2A, YWHAE, NUP210, PSME1, HNRNPA2B1, NDUFS2, RPL28, RPS15A, MORF4L2, SERBP1, CCND3, RPL24, RPL11, DNTT, CKS1B, HSPA8, RGCC, EIF3I, NR4A1,
TKT, MCM7, PTPRCAP, PSMB8, BRD2, RPL13, RPL36AL, RPS29, H2AZ1, YBX1, RPS7, RPS17, TRIM28, CTPS1, NDUFS6, RPL19, ACTB, SLC25A3, RPL26, RPL3, CRIP1, VCP, MDH2, TMSB10, IMPDH2,
RPL7, RPL39, EIF3F, HSPA1B, ACO2, PPIA, PAIP2, EIF4G2, ATP5PB, RPL23A, EZH2, FEN1, RPL36, NDUFV3, EMG1, SF3B1, ATP5MF, RPS18, HSPD1, EIF3G, EIF1, COX7A2, SNRPE, HSPA1A, RPS9,
KXD1, THY1, HNRNPAB, SATB1, CBX3, LAT, NACA, RPL35A, SELENOT, EIF5A, SNRPB, ATP5PD, RBM3, MRPL58, NDUFA1, LCK, RPL27, RPS12, AKR1A1, FBL, PSMB6, RPL18, GMFG, TALDO1, TMSB4X,
MCM2, EEF2, TCEAL9, RPS11, VDAC1, COX7C, H3-3B, RPS14, NME2, TMA7, NDUFA2, RPL41, SNHG8, TUBA1B, RPL22, RPS28, NSUN2, RPL34, RPS27A, PEBP1, HSP90AA1, DNAJC8, TPT1, RPL10, CDC123,
SEM1, PGK1, ATP5F1A, COX4I1, SNRPG, PARK7, LGALS1, PSMB5, SARAF, CYB5A, COX5A, IMPDH1, BCL11B, RPL21
